# LJP005 HS578T 24H-mitoxantrone-1.11

Organism: Homo sapiens
Source: Enrichr library LINCS L1000 Chem Pert
Set type: genes differentially expressed after treatment with a drug or compound
Resource: https://clue.io/

Up-regulated or higher (125):
- ACP6 (acid phosphatase 6, lysophosphatidic)
- ADA (adenosine deaminase)
- ADI1 (acireductone dioxygenase 1)
- ADRB2 (adrenoceptor beta 2)
- AMIGO2 (adhesion molecule with Ig like domain 2)
- ANO1 (anoctamin 1)
- APLP2 (amyloid beta precursor like protein 2)
- AQP9 (aquaporin 9)
- ARPC1B (actin related protein 2/3 complex subunit 1B)
- ASAH1 (N-acylsphingosine amidohydrolase 1)
- ATP6V0E1 (ATPase H+ transporting V0 subunit e1)
- BAG2 (BAG cochaperone 2)
- BANK1 (B cell scaffold protein with ankyrin repeats 1)
- BLNK (B cell linker)
- CADM1 (cell adhesion molecule 1)
- CCL8 (C-C motif chemokine ligand 8)
- CCN2 (cellular communication network factor 2)
- CD37 (CD37 molecule)
- CD46 (CD46 molecule)
- CD9 (CD9 molecule)
- CFI (complement factor I)
- CLPX (caseinolytic mitochondrial matrix peptidase chaperone subunit X)
- CLU (clusterin)
- COL10A1 (collagen type X alpha 1 chain)
- COL11A1 (collagen type XI alpha 1 chain)
- COL18A1 (collagen type XVIII alpha 1 chain)
- COL4A5 (collagen type IV alpha 5 chain)
- COMP (cartilage oligomeric matrix protein)
- CPVL (carboxypeptidase vitellogenic like)
- CRIP1 (cysteine rich protein 1)
- CTSC (cathepsin C)
- CTSO (cathepsin O)
- CTSV (cathepsin V)
- CXCL8 (C-X-C motif chemokine ligand 8)
- DAD1 (defender against cell death 1)
- DEFB1 (defensin beta 1)
- DHRS2 (dehydrogenase/reductase 2)
- DYNLT3 (dynein light chain Tctex-type 3)
- EEF1A2 (eukaryotic translation elongation factor 1 alpha 2)
- EGR1 (early growth response 1)
- ENPP4 (ectonucleotide pyrophosphatase/phosphodiesterase 4)
- EPHA3 (EPH receptor A3)
- EPHX1 (epoxide hydrolase 1)
- ERBB4 (erb-b2 receptor tyrosine kinase 4)
- ESR1 (estrogen receptor 1)
- ETV1 (ETS variant transcription factor 1)
- FBLN1 (fibulin 1)
- FHL1 (four and a half LIM domains 1)
- FKBP14 (FKBP prolyl isomerase 14)
- FOLR1 (folate receptor alpha)
- FZD6 (frizzled class receptor 6)
- GAA (alpha glucosidase)
- GAS6 (growth arrest specific 6)
- GOLGA8A (golgin A8 family member A)
- GPR37 (G protein-coupled receptor 37)
- GPX1 (glutathione peroxidase 1)
- GPX3 (glutathione peroxidase 3)
- H1-2 (H1.2 linker histone, cluster member)
- H2BC12 (H2B clustered histone 12)
- HLA-DMA (major histocompatibility complex, class II, DM alpha)
- HSD11B1 (hydroxysteroid 11-beta dehydrogenase 1)
- IFI27 (interferon alpha inducible protein 27)
- IFITM1 (interferon induced transmembrane protein 1)
- IFITM2 (interferon induced transmembrane protein 2)
- IRS1 (insulin receptor substrate 1)
- ISG15 (ISG15 ubiquitin like modifier)
- LAGE3 (L antigen family member 3)
- LAMB2 (laminin subunit beta 2)
- LAMC1 (laminin subunit gamma 1)
- LAMP5 (lysosome associated membrane protein 5)
- LRBA (LPS responsive beige-like anchor protein)
- LTBP1 (latent transforming growth factor beta binding protein 1)
- MAN2A2 (mannosidase alpha class 2A member 2)
- MAN2B1 (mannosidase alpha class 2B member 1)
- MEIS1 (Meis homeobox 1)
- MFAP5 (microfibril associated protein 5)
- MXRA5 (matrix remodeling associated 5)
- MYO5C (myosin VC)
- MYO6 (myosin VI)
- NPC2 (NPC intracellular cholesterol transporter 2)
- OLR1 (oxidized low density lipoprotein receptor 1)
- P4HA1 (prolyl 4-hydroxylase subunit alpha 1)
- P4HTM (prolyl 4-hydroxylase, transmembrane)
- PAK6 (p21 (RAC1) activated kinase 6)
- PDGFC (platelet derived growth factor C)
- PDIA5 (protein disulfide isomerase family A member 5)
- PGGHG (protein-glucosylgalactosylhydroxylysine glucosidase)
- PLAT (plasminogen activator, tissue type)
- PLLP (plasmolipin)
- PLS1 (plastin 1)
- PPBP (pro-platelet basic protein)
- PROS1 (protein S)
- PTN (pleiotrophin)
- RBP4 (retinol binding protein 4)
- RNASET2 (ribonuclease T2)
- RRAGD (Ras related GTP binding D)
- S100A2 (S100 calcium binding protein A2)
- S100A9 (S100 calcium binding protein A9)
- SCNN1A (sodium channel epithelial 1 subunit alpha)
- SELENOP (selenoprotein P)
- SERPINA5 (serpin family A member 5)
- SFRP1 (secreted frizzled related protein 1)
- SFRP4 (secreted frizzled related protein 4)
- SH3BGRL (SH3 domain binding glutamate rich protein like)
- SIRT3 (sirtuin 3)
- SLC35E3 (solute carrier family 35 member E3)
- SPON1 (spondin 1)
- STC1 (stanniocalcin 1)
- STXBP2 (syntaxin binding protein 2)
- STXBP6 (syntaxin binding protein 6)
- TIMP3 (TIMP metallopeptidase inhibitor 3)
- TM7SF2 (transmembrane 7 superfamily member 2)
- TMEM45A (transmembrane protein 45A)
- TMSB15A (thymosin beta 15A)
- TMT1A (thiol methyltransferase 1A)
- TRIM22 (tripartite motif containing 22)
- TRPS1 (transcriptional repressor GATA binding 1)
- TSPAN13 (tetraspanin 13)
- TSPAN3 (tetraspanin 3)
- TTC3 (tetratricopeptide repeat domain 3)
- VWA5A (von Willebrand factor A domain containing 5A)
- WFDC2 (WAP four-disulfide core domain 2)
- WLS (Wnt ligand secretion mediator)
- XIST (X inactive specific transcript)
- ZFP36L2 (ZFP36 like 2 zinc finger CCCH-type)

Down-regulated or lower (92):
ARHGEF2 NXN PHLDA1 MAFF COA3 DDIT4 NRN1 CARD10 TBL1X FOXJ3 FBL SPINK1 GRB10 FHL2 CTBP2 ARL4C GABRP FZD7 NIBAN1 FSCN1 CDC20 PCNA ITGA6 EZH2 VAPB
GLOD4 PSMD11 TIPARP ACLY APOBEC3B ABL1 TXNRD1 HSPA6 CXCL14 AUTS2 RPS4Y1 DNAJB1 CEBPB FABP7 HSPA8 SMAD1 CCNB2 TTN KIFBP CAB39 HMOX1 CCNA2 CEBPG FOSL1 NET1
XPO7 ATF4 IGKV4-1 PFKFB3 GNA11 GPX2 B4GALT5 TRAM2 USP22 MACF1 NUP62 CDC42EP4 MKNK2 VEGFA MALL DNM1L LASP1 MYBPC1 FGFR2 GRB7 HOXA10 CDC42EP3 GABRE BLMH ADGRG2
IRS2 OLFM4 S100P JMJD6 IGKC NUP85 MTUS1 XBP1 CASC3 TUBB2A BNIP3 ID1 RNF19B TXLNA BHLHE40 CDC25B MID1
